Set: BRD-K02708799_GSK-1059615_HME1_3_h_1.11_um
Species: Homo sapiens
Database: Harmonizome dataset LINCS L1000 CMAP Signatures of Differentially Expressed Genes for Small Molecules
Set type: small molecule perturbation
Association: gene-small molecule associations by differential expression of gene following small molecule perturbation
Measurement: gene expression by L1000 assay

Increased expression (79):
- EGR1 (early growth response 1)
- MGP (matrix Gla protein)
- LUM (lumican)
- CYP1B1 (cytochrome P450 family 1 subfamily B member 1)
- SOX4 (SRY-box transcription factor 4)
- H1-2 (H1.2 linker histone, cluster member)
- MT1F (metallothionein 1F)
- SEMA3C (semaphorin 3C)
- MYBPC1 (myosin binding protein C1)
- CASP10 (caspase 10)
- BTG1 (BTG anti-proliferation factor 1)
- H2BC5 (H2B clustered histone 5)
- TXNIP (thioredoxin interacting protein)
- MDFIC (MyoD family inhibitor domain containing)
- RSRP1 (arginine and serine rich protein 1)
- TSC22D3 (TSC22 domain family member 3)
- APOD (apolipoprotein D)
- GBP2 (guanylate binding protein 2)
- TFF1 (trefoil factor 1)
- BANK1 (B cell scaffold protein with ankyrin repeats 1)
- SYT1 (synaptotagmin 1)
- SLC35E2B (solute carrier family 35 member E2B)
- H2AC6 (H2A clustered histone 6)
- DHRS3 (dehydrogenase/reductase 3)
- EXOSC4 (exosome component 4)
- ANXA1 (annexin A1)
- PDCD4 (programmed cell death 4)
- CBR3 (carbonyl reductase 3)
- DEPTOR (DEP domain containing MTOR interacting protein)
- TNFSF10 (TNF superfamily member 10)
- FOSB (FosB proto-oncogene, AP-1 transcription factor subunit)
- HBP1 (HMG-box transcription factor 1)
- TMT1A (thiol methyltransferase 1A)
- COL3A1 (collagen type III alpha 1 chain)
- NUPR1 (nuclear protein 1, transcriptional regulator)
- ELOVL5 (ELOVL fatty acid elongase 5)
- MYO6 (myosin VI)
- LGALS3 (galectin 3)
- CITED2 (Cbp/p300 interacting transactivator with ED-rich tail 2)
- VTCN1 (V-set domain containing T cell activation inhibitor 1)
- FRZB (frizzled related protein)
- CCNG2 (cyclin G2)
- FAM13A (family with sequence similarity 13 member A)
- NEB (nebulin)
- KHDC4 (KH domain containing 4, pre-mRNA splicing factor)
- SYNM (synemin)
- COL1A1 (collagen type I alpha 1 chain)
- KLHL21 (kelch like family member 21)
- PEG10 (paternally expressed 10)
- SAT1 (spermidine/spermine N1-acetyltransferase 1)
- CTH (cystathionine gamma-lyase)
- CLEC2B (C-type lectin domain family 2 member B)
- H2AC25 (H2A clustered histone 25)
- GPRC5B (G protein-coupled receptor class C group 5 member B)
- ADAMTS5 (ADAM metallopeptidase with thrombospondin type 1 motif 5)
- H2BC12L (H2B clustered histone 12 like)
- JCHAIN (joining chain of multimeric IgA and IgM)
- NFKBIA (NFKB inhibitor alpha)
- PDGFD (platelet derived growth factor D)
- BTG2 (BTG anti-proliferation factor 2)
- MAOA (monoamine oxidase A)
- CDKN1C (cyclin dependent kinase inhibitor 1C)
- SCGB2A2 (secretoglobin family 2A member 2)
- 1060P11.3
- H2BC12 (H2B clustered histone 12)
- ABHD4 (abhydrolase domain containing 4, N-acyl phospholipase B)
- SFRP4 (secreted frizzled related protein 4)
- PLA2G2A (phospholipase A2 group IIA)
- DEPP1 (DEPP autophagy regulator 1)
- EPS8 (EGFR pathway substrate 8, signaling adaptor)
- DUSP1 (dual specificity phosphatase 1)
- CEBPD (CCAAT enhancer binding protein delta)
- DCN (decorin)
- TWIST1 (twist family bHLH transcription factor 1)
- GIMAP4 (GTPase, IMAP family member 4)
- MEF2C (myocyte enhancer factor 2C)
- HLA-E (major histocompatibility complex, class I, E)
- RARRES1 (retinoic acid receptor responder 1)
- H2BC8 (H2B clustered histone 8)

Decreased expression (44):
CCND1, MAGEA6, PTPRO, PI3, DICER1, NXT1, TBP, DEFB1, DUSP3, GLIPR1, SDC4, FLG, DUSP14, TF, CLDN10, YTHDF1, AGT, FGFR3, ANPEP, SNAP25, DDC, PPP1R3C, FASTKD5, CHGB, LAPTM4B,
SOX11, CXCL8, TEX30, MAT2A, ZYX, PPIF, GATM, CDC25A, TIGAR, RRS1, PTGDS, CSTA, FABP6, MAGEA3, CYP3A5, ALDOB, RBP4, PDZK1, CALB1
